Organism: Homo sapiens
Source: CM4AI KOLF21J CRISPRi Gene Perturbation Atlas, Harmonizome

Up-regulated genes (226):
ABCC11, ABHD16B, ACOT7, ACTR1A, ACTR3, ADAM2, ADCY4, ADGB, ADH1A, AICDA, AKR1C2, AKR7A3, ANGPTL6, ANKRD63, APLP2, AQP6, ARHGEF38, ARID3B, ARL4C, ARPC1A, ASIC3, BCL7A, BHLHA9, BRINP3, C2orf66,
C4orf17, C5AR2, CAMK2B, CCDC18, CCN5, CFAP53, CFHR3, CFHR4, CFI, CHCT1, CHGB, CIMIP4, CLCNKB, CLDN2, CPO, CRB2, CRYBB3, CSNK2B, CXCL14, CXCR6, CYP2D6, DCAF12L1, DEFB131B, DEPDC4, DNAAF19,
DPEP2, DRD2, DUSP19, DYNLT5, EBLN2, ECM1, EFCAB3, ELAPOR2, EMX2, ENDOU, ERMN, F2, FAM177B, FAM216B, FGF18, FIBIN, FNBP1L, FNDC11, FOXS1, GATA4, GBP3, GCOM1, GJD4, GNG13, GOLGA8T,
HAPSTR2, HGD, HNF1B, HRH4, HSF4, HSPA6, IL22RA2, INHBC, IRAG2, IRF5, ITGAD, ITK, ITSN1, KCNK15, KCNK7, KIF2B, KLF1, KLHL1, KLK2, LCN10, LHX2, LPCAT4, LRRC34, LRRC72, LTBP3,
LTF, LURAP1L, MAJIN, MAN1A2, MARCOL, MBOAT4, MED20, MED6, MGAT4D, MLC1, MOB4, MS4A4A, MYBPHL, MYOM3, NDRG1, NFX1, NHLH2, NLRP14, NLRP3, NPY2R, NR1H3, NRAP, NRGN, NT5E, NTPCR,
NYAP2, OR14A16, OR2B11, OR2D3, OR52N5, OR6J1, OSBPL5, OVOL3, P2RY13, P2RY6, PACRGL, PAX6, PCDHGA3, PDCD1LG2, PDYN, PGBDF, PLGLB2, PON1, POTEF, PRCD, PRELP, PROB1, PRPF38B, PRSS50, PSAPL1,
PTGER2, PTH, RAMP3, RBM8A, RBP4, RD3, REN, RERGL, RHAG, RPL9, RSPH4A, SAG, SEL1L2, SELP, SERPIND1, SERTAD4, SHOX, SLC10A5, SLC22A16, SLC26A1, SLC31A2, SLC35E4, SLC39A12, SLC46A2, SLC7A13,
SLURP2, SMDT1, SMIM35, SMIM43, SMPX, SP6, SPACA5, SPEM1, SPHK2, SPINK1, SPINK5, SPNS2, SPPL3, SPTBN1, SRR, SSTR5, ST6GALNAC1, STAP1, SUN2, SV2C, SYCP1, SYTL3, TAF11L11, TAF9B, TARS2,
TAS1R2, TBC1D24, TEDC2, TEKT2, TEX35, THBD, TM9SF1, TMEM38A, TMEM88, TNFSF10, TNIP3, TPTE, TRIM59, TRPM8, TRPV3, UBE2L5, UBQLN4, UGT2B4, VAV1, VIP, VSX2, VTCN1, ZBED6, ZNF324, ZNF365,
ZNF407

Silenced gene: PITX1
